Organism: Homo sapiens
Source: Enrichr library L1000 Kinase and GPCR Perturbations
Set type: genes differentially expressed after knockdown, knockout, mutation or overexpression of the named gene
Resource: https://clue.io/

Up-regulated or higher (300):
ACAT2 ACKR4 ACOT11 ADAM18 ADAM3A ADAM5 ADAMTS6 ADCY9 ADGRB2 AFAP1 ALK ANKRD36BP2 ANKS1B ANXA11 AP3M2 APBB3 ASCL3 ASIP ATG3 ATP2C2 AVPR1A BAALC BLZF1 BPESC1 BPNT1
BTN2A1 C8ORF60 CACNA1C CACNB4 CADM3 CAMK1G CCDC121 CCNJL CCR3 CCZ1 CEP162 CEP41 CERNA1 CFAP46 CFHR5 CHAT CHRNB4 CKB CMKLR1 CNKSR2 CNNM1 CNOT2 COL4A4 CPA2 CRYBA2
CRYBB1 CSNK1D CXCR1 CYP19A1 CYP2W1 CYSLTR2 CYTH4 DDX3X DGCR6L DKFZP434C153 DKFZP547G183 DLGAP1 DNAAF1 DNAH6 DNAH7 DNAI1 DNAJC28 DUX4L8 EFNA2 ELOA2 ELOC EPHA1 EPOR ESRRA EXOSC1
EXT1 FAABTP FAM135A FAM182A FAM204A FETUB FEZF2 FGF22 FGF8 FLJ42627 FOLR2 FOXN3-AS2 FSTL4 GABRB1 GAD2 GAGE1 GALR2 GCM1 GCNT4 GDAP1 GFRA2 GJB3 GK GLE1 GLRA3
GPALPP1 GPR17 GPR22 GRAMD1C GREB1 GUCY2F H2BC11 H3-4 H4C13 H4C7 HAB1 HBE1 HBEGF HCN4 HECW1 HHLA1 HOXA2 HP HR44 HTR7 HUNK HYDIN IFNA10 IFNA21 IFNA4
IFNA5 IFNA7 IGF2-AS IGH IL12RB1 IL19 INPP4A INSL5 IRAK3 IRF4 ITGA9 ITM2C JAK3 KCNA4 KCNJ6 KCNK13 KCNV1 KHDRBS2 KIAA0408 KIAA1654 KIR2DL5A KLF17P1 KLHL1 KLHL35 KRTAP1-3
KRTAP2-4 LILRB1 LOC100093698 LOC100130741 LOC100272228 LOC100287387 LOC220077 LOC389906 LOC92249 LRRC37BP1 LRRN2 LYN MAGEC3 MAP3K20 MAP7D3 MEP1B MGAT3 MGC2889 MMP27 MOGAT2 MSH3 MTAP MTMR7 MTNAP1 MTNR1A
MUC6 MYO3A N4BP1 NABP1 NCR1 NDOR1 NDUFA6 NEUROD4 NFATC2IP NOP14-AS1 NPAT NR2E1 NR2F6 NYX OCM2 OR11A1 OR1E1 OR2B2 OR2H1 OR2J3 OR2W1 OR7E19P OSBPL7 PAOX PAX4
PCDH11Y PCDHA2 PCDHGA11 PDE6H PEX5L PGLYRP4 PLN PMCH POLR2C PPME1 PPP4R3B PPP4R4 PREX2 PRKAR1A PRKG1 PRO2012 PRO2964 PRX PSG11 PSG2 PSG3 RAB36 RAB4B RAB9BP1 RBMXL2
RDH8 RHBDF2 RNF32 RPE65 RPP40 RPS6KA6 SCN9A SH2B2 SHC3 SLC12A4 SLC18A3 SLC19A4P SLC30A4 SLC34A1 SLC39A9 SLC50A1 SLITRK2 SNX27 SP110 SPAG8 SPAM1 SPATA31F2P SSX7 ST20 STXBP5L
SULT1E1 SUSD4 SYN2 TAAR5 TAF13 TAF9B TAS2R10 TAS2R14 TAS2R16 TBX5 TEC TEX28 TGFB2 TH THPO TMEM8B TONSL TP53AIP1 TRAF3IP2 TREM1 TRPV2 TTC22 TTF2 TTLL5 TUBB7P
TXNRD1 UBE2B UBE2D3 ULBP1 USP27X UTS2 VNN3P WARS1 WDR41 XIAP XPNPEP1 XYLB ZBTB33 ZNF141 ZNF157 ZNF280B ZNF493 ZNF562 ZNF613 ZNF682 ZNF749 ZNF780B ZNF81 ZSWIM8 ZZEF1

Down-regulated or lower (300):
ABCB9, ABCC2, ABHD2, ABHD8, ACADL, ACADS, ADRB2, AGMAT, AGPS, AGRN, ALKBH4, ALOXE3, AMELY, ANGEL2, ANGPTL3, APBB1, APBB2, APEX1, APOC4, ARGLU1, ARID4B, ARMC6, ATG16L1, ATP5MG, ATRN,
ATXN7L1, B3GAT3, B3GNT4, B4GALT4, B9D1, BCAS3, BORCS6, BRF1, C14orf93, C1QBP, C2orf42, CACNA1D, CACNG1, CACTIN, CADM4, CASKIN2, CBLB, CCDC106, CCDC57, CCDC9, CCHCR1, CDKN2B, CDKN2D, CEBPA, CHD1,
CHRD, CIB2, CLIC1, COA1, COQ10B, COQ6, CPNE7, CRK, CROCCP2, CRYGB, CT55, CTTN, CUL4B, DAG1, DARS2, DBNDD1, DDB2, DDX51, DNAJC16, DOCK9, DOK4, DOLPP1, DUS2, DYRK2, DZANK1,
EDNRB, EIF4EBP1, ELOA, ELP1, EMC1, EML3, ENTPD2, EXOSC2, F2R, FAAP100, FABP6, FAH, FAM110D, FANCC, FBXO40, FBXO42, FBXW2, FCHSD2, FGF17, FLJ11710, FLT3LG, FOXD2, FOXM1, FRAT2, GCC1,
GDF15, GLCE, GLMN, GLRX5, GLTP, GMEB2, GOLGA2P5, GP2, GPATCH3, GPATCH8, GPN2, GRB10, GTF2H4, GUCA1B, GUCY2D, H2AX, HIF1AN, HIVEP3, HJURP, HMGN2, HOXC10, HOXC13, HOXC5, HOXD9, IKBKB,
INPP5B, INTS5, ITGB5, JMJD1C, KCNA3, KCNC4, KCNMB2, KCTD2, KHK, KIFBP, KLHDC2, KLHDC4, KLHL27, KPNA1, KRI1, LAX1, LHB, LHX5, LINC00312, LOC100129648, LOC100506469, LOC730227, LRP3, MADCAM1, MAMLD1,
MAP3K6, MAP6D1, MBD3, MCM6, METTL5, MEX3D, MFAP1, MINAR1, MINDY2, MLEC, MLH1, MTA2, MTERF1, MTF1, MTNR1B, MTPAP, MUC13, MYCBP2, MYNN, NDC1, NEDD4L, NFX1, NIPA2, NPAS1, NRP2,
NUBPL, NUDC, OAT, OGG1, OR2S2, ORMDL2, P3H3, PACSIN2, PCBP2, PDCD6IP, PDIA4, PECR, PEX13, PKMYT1, PLGRKT, PLSCR1, PLSCR3, PLXNC1, PNPO, PODXL2, POLDIP3, POLQ, POU6F1, PPP2R5B, PTDSS1,
RAB3D, RABL3, RALGAPA1, RASSF1, RBBP5, RBM4B, RBM5, RCE1, RCN2, RECQL4, RERE, RNF126P1, ROBO4, ROM1, RPAP1, RPL13P5, RPL23, RPS29, RRM1, RRM2, RSAD1, SATB1, SCLY, SCNN1G, SDHAF1,
SEPHS2, SERINC5, SETD5, SFMBT1, SGK2, SHISAL1, SKP1, SLC35D2, SLC44A4, SLC49A3, SLC5A5, SMARCD1, SMG6, SMNDC1, SMURF2, SNCAIP, SNRPA, SOX4, STRA13, STRADA, SULT4A1, SUMO2, SUMO4, SVIL, TADA3,
TBL1XR1, TBXAS1, TCF3, TCP10L3, TESC, TEX2, THADA, THOP1, THTPA, TIAM1, TIMM10, TK1, TMEM106C, TMEM115, TMEM121, TMEM160, TMEM38B, TMSB15A, TOP3A, TRAF2, TRBC2, TRIM14, TRIM3, TRPA1, TSPYL2,
UBE3A, UBOX5, UBXN6, UGT8, UNC119, UQCRC1, URI1, USP15, UTP20, VPS33B, VSIG10, WNT16, YBX3, YWHAZ, ZBTB32, ZBTB48, ZC4H2, ZNF107, ZNF3, ZNF410, ZNF443, ZNF587, ZNF592, ZPR1, ZWINT

Gene list: IRAK2 knockdown 96h A549
